CRCGN015_MCF10A.TP53.M_24H:O22
Homo sapiens, Harmonizome dataset Carcinogenome Chemical Perturbation Carcinogenicity Signatures

acetamide 105.01 um perturbation at 24 h in MCF10A.TP53.M (Carcinogenome)

Set type: small molecule perturbation
Association: gene-small molecule perturbation associations by differential expression of gene following small molecule perturbation
Measurement: gene expression by L1000 assay

Increased expression (540):
FKBP14, MAP7, COMP, RELB, CGRRF1, TIMM22, CD4, TRAPPC13, UBE2W, MKNK1, FAIM, IKZF1, LRCH1, DCAF4, PIK3C3, GABRA4, RPE65, PRR14L, EPB41L5, BCAP29, DRP2, THUMPD2, AVIL, SLC12A5, CACNB4,
SNX7, DNMT3A, HCK, TSPAN32, SLC5A6, MRAS, SLC35E3, TGM4, SLC25A13, SCN10A, WNT8B, RFPL3, ZNF442, CCDC30, TTBK2, MOBP, KRT83, SYNDIG1, FAABTP, F2RL2, TAS2R4, DRD5, LSM6, GSTCD, SLC24A4,
OR2H1, C5, PCDHGA8, HESX1, KHDRBS2, CYB5R5, HOXB2, CLCA1, GABRA1, IL7, ZNF253, RFPL2, SCN9A, LOC107985101, ATP8B4, PYHIN1, CLASRP, CTRL, CMKLR1, TASL, HERC6, FGF4, RBPJL, IFNA21, LOC124907090,
TUBB4A, KRTAP5-3, TEX28, GRK3, OBP2A, PI15, GPR37, CNTN2, VPS53, HAPLN2, LRRC42, L2HGDH, TCEANC2, BCL3, SPATA1, KRT35, PDE4D, FGF20, GPR75, YIPF1, DNAH3, PRR7, ZNF273, TCEAL1, CCNK,
CATSPERZ, CARD14, KLHL12, FSTL4, TMEM144, SIDT1, NAIP, MOG, FAM76A, CA3, TAOK1, SLC4A5, LRRC37A3, TULP1, CASS4, AKAP5, EMILIN2, RNASEL, CWH43, CHRM5, FRS2, NR5A1, PRKG2, GML, RPS6KA4,
TMC7, WNT11, DNAH17, LY6G6C, E2F5, OR1G1, CHRNB3, CD37, PTPN7, GHR, OR1D2, FGF16, HOXB1, SPIN2A, SLC22A14, ANKRD36C, GAR1, VENTX, CDX1, UBE3B, GNG13, CREB5, STEAP4, TBL1Y, ZNF548,
HTR3B, FCGR1A, PRAMEF13, CCT6B, EFHC2, ARHGAP4, H2AP, RHBDD3, CCL27, SCRN3, PMFBP1, ALOXE3, PRELID3A, VN1R1, SERPINB10, STK38L, ZFP91, PREX2, ARHGEF38, EFCC1, CDKL3, PHKG1, YTHDF1, KIF26B, ANAPC10,
TDRD12, ADPRH, PPP1R9A, MAP6D1, OR10J1, ZFP2, TRHDE, ZCCHC10, MB, PCSK1, TRPC7, BEST2, SP4, ACYP2, MAU2, TRPC4, SERPINI2, PDE6A, DRC8, IL2RA, PRH1-TAS2R14, FPGT-TNNI3K, NPY4R2, LGALS13, GRPR,
KPLCE, NBPF10, SPINK4, CSDC2, MAGEA4, GLP2R, HTR1B, SLC9A3, SLC5A7, CUZD1, ZNRF4, GTPBP8, LGALSL, MINDY3, PTGFR, ACR, PAQR3, PCDHA6, DNAH2, RFX4, ZXDB, AIF1, DEFA4, TIPRL, CER1,
CRHR2, SEC24D, GJA9, ZNF573, NEK11, SPOCK3, RBP3, SEMG1, TNFRSF10D, METTL8, PDE6B, TGIF2, MYZAP, HPRT1, OTUB2, CDON, GPATCH2L, RORC, TMPRSS5, KRTAP1-3, IMPACT, SPI1, PNLIPRP1, ZNF266, OCLN,
ERCC2, SNED1, PARD6A, CRYGB, SERPINI1, SLN, TAF1B, MAP3K19, TREX2, GPR21, PLXNB1, EFNA2, KLHL26, GTF2A2, TDO2, SLC2A8, LILRA4, SLC16A10, OBP2B, KRT31, MYH15, TMLHE, SPIN2B, AIPL1, TEC,
BMP15, OR1A1, LILRB4, GRIN2B, OR1A2, SLC37A1, CLN8, MGAM2, ZNF440, ASTE1, COQ10B, IFNW1, DUSP8, ASCL3, SYNPO2, GPR22, PLSCR2, PDE12, CLUL1, VASP, KCNA1, CHRM2, DAPP1, INPP5D, SNAP91,
RAB40A, SPATA7, CRYBA2, RAP1GAP2, NSUN7, TBX6, EHMT1, ENTREP2, WNT3, DGKQ, IGFBP3, PARM1, IFT54, P2RX1, KRTAP2-3, CPA2, SPATA6L, ZNF675, SLC6A7, RAPGEF1, FBXO42, ZNF613, NUDT19, PRDM13, SH3TC1,
ZIC4, CYSLTR2, KCNE2, RCVRN, SLC30A4, PEX5L, PDE1B, TSFM, DDX6, NDOR1, SLC7A4, MTNR1A, NALF1, TNFSF8, OR1E1, FN3K, MATCAP2, ABHD18, BICDL1, MC2R, ABCD2, OVOL1, OR10C1, MRPL12, GP2,
METTL16, FGD2, PRDM11, CAMK1D, OR3A3, ANGPT4, SUGP2, PPP4R3A, SYNC, ARSF, ZNF154, RGS16, B3GALT1, MS4A5, ONECUT2, FAM13B, MCTP1, ADRA2B, LGI2, NOP14, OR10H3, ATP2B3, SCN2A, FFAR3, FBXO40,
LYZL6, HSD17B7, NUP107, COL10A1, OCM2, GCG, OR7E24, SIRT4, ANKRD37, PBOV1, MTMR10, NPC1L1, DUSP11, GRM3, MAGI2, MDM2, FAM13C, NXPH4, FSCN2, PCCA, KCNC1, TFDP2, CDK7, PRSS53, RNASE2,
CCN6, PSPH, SSTR4, ZNF280A, MARCHF2, AIG1, PHACTR2, TAPT1, STARD5, SPICE1, CPLANE1, CCR8, KMT2D, NIPAL2, SBSPON, PCDHGA1, MYH1, RHBDL1, G6PC2, CDKL5, ELAC1, FCRLB, EPPK1, IL13RA1, MRPS18C,
MED9, FGF23, ZNF221, PTPRJ, CCL11, SPACA1, VIL1, POM121, CDH9, UCP1, IL20RA, NFKB1, PIGN, GCNT4, ALX3, PKD2L2, ZSCAN9, SSX5, TTLL7, EFR3B, NR2E3, FLNC, TACR3, FRMPD4, ENDOU,
CBX2, ZNF81, TEX14, MYL9, CILK1, HMGN5, KCNJ5, UPK2, SEMG2, MED31, PRDM9, OPRM1, KPNA5, GREB1, STIMATE, LOC124900275, PACC1, FOXA2, MMP27, MAGIX, WDR45B, CHRNA6, CLCN6, TPH1, PLA2G3,
ADAM20, LCE2B, ENPP1, ICA1, LINS1, FBXL12, GUCY1A2, NEUROD4, CD177, CHRNA9, LATS1, SOS2, FLCN, EPS15L1, ZNF669, GAN, APOL5, OPN1SW, PDCD1, IL36A, PCDHA3, ACSBG1, SUGCT, THPO, BLK,
CRX, ZNF391, CACNA2D1, CLTCL1, DIP2A, PCDHGA9, TAS2R7, PHF13, SKI, GPR31, DBH, PAX1, CEP70, A4GNT, TMEM14A, RAB27B, GPR52, MTMR7, ETV6, SPATA17, KSR1, PCDHA9, DCAF13, GABRA6, INSL5,
PLEKHG6, GP9, MAPK10, LAMB4, UVRAG, YIPF4, FSHR, DND1, GPR27, GFI1, DOC2B, CD33, TEP1, PEX7, CST8

Decreased expression (65):
PLK1, CNDP2, HMG20B, TM9SF3, COTL1, PMM2, ZDHHC6, UQCR10, GRN, NRIP1, RPS5, ACAA1, TAC4, CD58, SLIT2, TSPAN3, HDLBP, CARMIL1, TRAP1, MYDGF, CLIP4, AP2M1, MAP4K4, FXYD5, JPT1,
CAB39, TMEM186, MIA, NDUFA1, ASAP1, VDAC1, DYNLRB1, IGFBP6, MYC, UBE3C, CARHSP1, CAPNS1, VAT1, CBR3, TMEM147, CTSL, CDC25B, PPP2R3C, PPARG, CMPK1, TSC22D1, S100A11, ALDH9A1, CAPN2, TRIOBP,
PKIG, ECHS1, P4HA2, HSPA1A, CUEDC2, PPP1R11, PTOV1, ABCF3, NEDD4L, HYAL2, TAOK3, ALDH1A3, MYG1, IMPDH1, DENR
